# UBL4A

Organism: Homo sapiens
Source: CM4AI KOLF21J CRISPRi Gene Perturbation Atlas, Harmonizome

Up-regulated genes (191):
H2BW2, PIWIL3, DENR, GJB6, ITGBL1, C1orf141, CSAG1, NR1D2, GARIN1A, SMCP, NPBWR1, CD22, MAP3K7CL, ZNF652, NPPA, GNLY, AKR1D1, WNT7B, DAND5, LRRD1, FN1, FIMP1, ADAT3, SPAG16, DRD2,
TBC1D3I, DPEP2NB, FUT5, GAD2, SPHKAP, UBA2, NPIPB9, MAX, SLC28A1, RIPK3, OR52H1, DCAF10, TWIST1, GCKR, GABRR1, GPR35, GP1BB, OVCH1, ANKS4B, OR1C1, GBX2, RPS25, LHX2, RHOG, EFCAB12,
STMN4, SCYGR10, DCTN4, VTI1B, ERAP2, HERC3, FUT6, MUC17, PLCD4, OR5H14, ACSM1, RPS16, SMIM41, UBE2QL1, PTGDR, PRSS51, PM20D2, OR2D3, ZAR1, EXOC1L, TSPAN1, ZNF556, NMUR2, TFAP2B, OOSP1,
PHRF1, ABCA13, SLC22A16, TEX38, PI16, SNX18, NEUROG2, SLC2A5, MAGEC3, TNFSF4, CCDC178, METTL21C, ANKRD16, SCEL, SLC22A7, SMLR1, BCAT2, CSF1R, HOPX, PLVAP, FGF9, FNDC1, ENTPD3, MT1X, CYP17A1,
DUSP10, GOLGA8B, LUZP4, CFAP107, HNF4A, TUBA3E, NLRP9, LRRC56, ADRA1B, GRP, GOLGA8M, ATP5MGL, BTC, IL1B, PAGE2B, PTTG2, PGA5, HHATL, REEP2, BAD, CPHXL2, OIT3, RNF187, SLC6A4, ALB,
ALDH3B1, LRTM2, NUTM2F, PTN, PRG3, KNG1, CER1, NEU4, ASCL5, ASB5, RHBDL3, CFAP206, TCHHL1, SEPTIN11, FAM3D, RPS29, ZNF195, EPHX4, ERVW-1, IGIP, PRR18, SCG2, CIDEC, TOMT, NDUFA3,
PIWIL1, FDX1, APOC2, GPR12, GBP6, INHBC, CALR3, LOC124906892, EVPLL, SNX20, CFAP45, SMOC2, RASSF10, DEPP1, PERM1, SPRR2F, DDX4, RIMOC1, ETV3L, CYP4B1, ARHGAP15, CLDN22, CLDN14, SLC12A3, FOXP4,
DNAJC22, ACR, TBX5, OR52E8, FBXO5, OPTC, THSD1, CARD9, ITGAX, PRSS38, FLG2, KLHL10, GLOD5, FAM90A24, GCGR, PRSS50
